Organism: Homo sapiens
Source: Enrichr library LINCS L1000 Chem Pert
Set type: genes differentially expressed after treatment with a drug or compound
Resource: https://clue.io/

Up-regulated or higher (122):
ZNF821, EHMT1, FAM149B1, CDC40, NOS3, HIC2, ESS2, P4HA2, APOO, UBQLN2, CEP83, ANXA4, CXCL13, CHD7, BAHCC1, GLRX3, CA7, CACNG4, EI24, SPAG7, ADAM10, ANGPTL2, ODR4, RASA1, HLF,
ASIC2, CFLAR, HNF4G, EDEM3, GINS2, CAMSAP1, EN1, BAP1, FAM174C, TAF1A, ARHGAP35, HCG4B, CDKN2A, CD44, CCND2, ADGRL4, HEMK1, NFIB, TCERG1, SZRD1, UTP14A, CHD8, DDO, ALDH7A1, RAD50,
KIF5C, CA4, CENPS, ABCF2, AURKA, RAC2, EPS8L1, RFC5, ANKRD10, SH3BP5, CCL5, DOCK4, CALU, IL4R, CDON, CSTF2T, DYRK2, TRIM13, DDX28, BCLAF1, OGFRL1, CCL19, OXSR1, PPIL2, BTC,
ARHGEF17, BCL7A, AMDHD2, ATP2C1, ATP6V1C1, CCL18, KCTD5, PSME2, FASN, ABCA5, CYTH1, FUBP1, GLP2R, DKK3, DPYSL4, HMGN2, PRKAR1B, CD8B, CA6, HOMER2, CHI3L1, LAP3, LIMS1, ADAMTS7, AQP1,
C1orf116, ARHGAP33, FDFT1, ATP2B1, GTF2E2, APOE, ARHGAP28, RHOA, CCL25, B4GALNT1, CACNG5, FGF5, CIB2, ABCA6, HDAC6, DDIT4, CEBPD, GPR107, DPYSL3, CARMIL1, GYS1, COL2A1

Down-regulated or lower (60):
- PPP2R5D (protein phosphatase 2 regulatory subunit B'delta)
- SYNRG (synergin gamma)
- INF2 (inverted formin 2)
- NCR3 (natural cytotoxicity triggering receptor 3)
- ING1 (inhibitor of growth family member 1)
- LHFPL6 (LHFPL tetraspan subfamily member 6)
- RPL18 (ribosomal protein L18)
- HNRNPDL (heterogeneous nuclear ribonucleoprotein D like)
- HUS1 (HUS1 checkpoint clamp component)
- ADH5 (alcohol dehydrogenase 5 (class III), chi polypeptide)
- CD80 (CD80 molecule)
- GPX3 (glutathione peroxidase 3)
- LIG3 (DNA ligase 3)
- MAP2K2 (mitogen-activated protein kinase kinase 2)
- BIRC3 (baculoviral IAP repeat containing 3)
- CRTC3 (CREB regulated transcription coactivator 3)
- SGF29 (SAGA complex associated factor 29)
- CYP2E1 (cytochrome P450 family 2 subfamily E member 1)
- DOCK6 (dedicator of cytokinesis 6)
- CRY2 (cryptochrome circadian regulator 2)
- RREB1 (ras responsive element binding protein 1)
- COPB2 (coat protein complex I subunit beta 2)
- PPP3R1 (protein phosphatase 3 regulatory subunit B, alpha)
- CENPC (centromere protein C)
- PTK2 (protein tyrosine kinase 2)
- IFT122 (intraflagellar transport 122)
- AKR1C3 (aldo-keto reductase family 1 member C3)
- PCM1 (pericentriolar material 1)
- EML3 (EMAP like 3)
- EMILIN1 (elastin microfibril interfacer 1)
- PRX (periaxin)
- NBR1 (NBR1 autophagy cargo receptor)
- GPAA1 (glycosylphosphatidylinositol anchor attachment 1)
- MACF1 (microtubule actin crosslinking factor 1)
- ELAVL1 (ELAV like RNA binding protein 1)
- KIF18B (kinesin family member 18B)
- BTF3P11 (basic transcription factor 3 pseudogene 11)
- MTMR7 (myotubularin related protein 7)
- USP14 (ubiquitin specific peptidase 14)
- KCTD7 (potassium channel tetramerization domain containing 7)
- MEIS3P1 (Meis homeobox 3 pseudogene 1)
- IGHM (immunoglobulin heavy constant mu)
- GPX1 (glutathione peroxidase 1)
- MAPKBP1 (mitogen-activated protein kinase binding protein 1)
- ATP5PF (ATP synthase peripheral stalk subunit F6)
- REEP4 (receptor accessory protein 4)
- NOTCH1 (notch receptor 1)
- SERPINB13 (serpin family B member 13)
- NPEPL1 (aminopeptidase like 1)
- EDA2R (ectodysplasin A2 receptor)
- LHCGR (luteinizing hormone/choriogonadotropin receptor)
- GUF1 (GTP binding elongation factor GUF1)
- RPA1 (replication protein A1)
- SPINK2 (serine peptidase inhibitor Kazal type 2)
- ITCH (itchy E3 ubiquitin protein ligase)
- HFE (homeostatic iron regulator)
- DDX47 (DEAD-box helicase 47)
- AAGAB (alpha and gamma adaptin binding protein)
- PKLR (pyruvate kinase L/R)
- HSPH1 (heat shock protein family H (Hsp110) member 1)

Gene set: CPC004 HT29 6H-BRD-K36055864 (cycloheximide)-10.0
